Organism: Homo sapiens
Source: Harmonizome dataset Tahoe Therapeutics Tahoe 100M Perturbation Atlas
Set type: drug perturbation
Association: gene-drug perturbation associations by differential expression of gene following drug perturbation
Measurement: gene expression by RNA-seq

Increased expression (100):
PTMA, CALCA, TOP2A, ENO1, HSP90AA1, HSP90AB1, PEG10, CENPF, RPL4, RPS6, PABPC1, RPS3, FTL, GAPDH, RPL26, RPS8, HSPD1, MT2A, IGFBP2, VGF, RPS21, TMSB4X, KPNB1, NIPSNAP2, RPLP1,
S100A9, RPL11, ATP5F1E, IFI6, RPL8, SET, CCDC88A, SINHCAF, MKI67, NUCKS1, RPS12, RTN4, EIF1, B2M, SASH1, PRKDC, ARL6IP1, RPL23, DSTN, RPL17-C18orf32, MIS18BP1, STMN1, RPL7, RPL5, RPL37A,
RPS19, RPS27A, CALM2, RPL30, PSMA7, RPS16, RPL35, EIF4A1, RPS17, TUBB4B, RPS25, RPL37, ATP5F1B, MAP1B, RAD21, RPLP0, CPE, LDHA, RPL12, RSRC2, FOXC1, PA2G4, UQCRB, PKM, CCT6A,
YBX1, RPL19, SMC1A, LOC112694756, KTN1, MATR3, PGK1, RPL7A, TPX2, ACTG1, EEF2, STC1, KHDRBS1, HMGB2, TXNRD1, RPS5, RACK1, RPS2, RPL32, RPL31, HLA-A, RBM25, XPO1, HMGN2, ASCL1

Decreased expression (100):
GPC6, NALF1, NRG1, ADARB2, RORA, SMYD3, SGIP1, MCL1, SNTG1, MCTP1, CAMK1D, PDE10A, GBE1, RIMS2, DTNA, EXT1, ESRRG, PTCHD4, KCNB2, GMDS, EFNA5, ERRFI1, CACNA1D, TSHZ2, GRB10,
MDGA2, EPHA6, GPC5, STXBP5, KLHL29, CNTNAP2, NBEA, SDK1, CACNA2D1, HIVEP2, TRIO, SETX, NCKAP5, ST18, ADGRL3, KIF26B, ASPH, KCNMB3, NKAIN2, PLCB1, RALGAPA2, DENND1A, PELI2, CADM1, NDRG1,
PCBP3, UGGT2, TBC1D22A, ZFHX3, NELL1, ANKRD36C, SCFD2, ZSWIM6, ZBTB20, GOLGB1, LINGO2, EYA2, SNAP25, MYT1L, LSAMP, AUTS2, RPH3AL, ASIC2, ROBO1, HUWE1, DOCK5, BACE2, CDK13, BCL2, ZNF804A,
HOMER1, FGF14, PDE4B, MSI2, MYCBP2, HSPH1, ZCCHC7, IQSEC1, ANKRD17, FNDC3B, LIMCH1, PSME4, PITPNC1, PTPRN2, HNRNPC, RNF213, CTBP2, CNKSR3, ANKH, INTS6, APP, RERE, KCND2, EIF4G3, TUSC3

Gene set: Dorzolamide (hydrochloride)_SHP-77
Dorzolamide (hydrochloride) perturbation in SHP-77 cell line (Tahoe Therapeutics)
